Regulators of MYC stability in HEK293-A
Homo sapiens, BioGRID ORCS

Cells were infected with library, grown for 7 days and sorted for high GFP expression, suggesting increased MYC levels. KO of the hit gene results in stabilization of MYC

Cells: HEK293-A (Embryonic Kidney Cell Line)
Setup: Timecourse, 7 Days
Phenotype: protein/peptide accumulation
Library: CRISPRn UPS targeted library (Thoma, 2020) (CRISPRn, knockout, Cas9)
Format: Pool, phenotype screen
Genes scored: 1049
Analysis: EdgeR
Hit criterion: Score.1 (Log2FC) > 0.5 AND Score.2 (RSA) < -0.5
Study: Schukur L (2020), PMID 33208877

Hits (46):
- NEDD8 (NEDD8 ubiquitin like modifier): Log2FC 1.72
- mCherry: Log2FC 1.71
- OTUD5 (OTU deubiquitinase 5): Log2FC 1.62
- USP5 (ubiquitin specific peptidase 5): Log2FC 1.58
- FBXW7 (F-box and WD repeat domain containing 7): Log2FC 1.53
- UBA3 (ubiquitin like modifier activating enzyme 3): Log2FC 1.53
- UBR5 (ubiquitin protein ligase E3 component n-recognin 5): Log2FC 1.52
- NAE1 (NEDD8 activating enzyme E1 subunit 1): Log2FC 1.34
- CUL1 (cullin 1): Log2FC 1.31
- UBA1 (ubiquitin like modifier activating enzyme 1): Log2FC 1.19
- ELOA (elongin A): Log2FC 1.16
- RBBP6 (RB binding protein 6, ubiquitin ligase): Log2FC 1.12
- RPS15A (ribosomal protein S15a): Log2FC 1.04
- PSMA7 (proteasome 20S subunit alpha 7): Log2FC 0.979
- VCP (valosin containing protein): Log2FC 0.877
- RBX1 (ring-box 1): Log2FC 0.873
- COPS5 (COP9 signalosome subunit 5): Log2FC 0.834
- PSMB6 (proteasome 20S subunit beta 6): Log2FC 0.82
- PSMA5 (proteasome 20S subunit alpha 5): Log2FC 0.814
- ZBTB11 (zinc finger and BTB domain containing 11): Log2FC 0.791
- GPS1 (G protein pathway suppressor 1): Log2FC 0.772
- COPS4 (COP9 signalosome subunit 4): Log2FC 0.756
- CCNC (cyclin C): Log2FC 0.754
- UBE2M (ubiquitin conjugating enzyme E2 M): Log2FC 0.745
- PSMC1 (proteasome 26S subunit, ATPase 1): Log2FC 0.732
- PSMA6 (proteasome 20S subunit alpha 6): Log2FC 0.717
- COPS6 (COP9 signalosome subunit 6): Log2FC 0.712
- UBE2L3 (ubiquitin conjugating enzyme E2 L3): Log2FC 0.701
- SPOP (speckle type BTB/POZ protein): Log2FC 0.691
- COPS2 (COP9 signalosome subunit 2): Log2FC 0.673
- PSMB3 (proteasome 20S subunit beta 3): Log2FC 0.638
- EIF3F (eukaryotic translation initiation factor 3 subunit F): Log2FC 0.628
- TRIM51 (tripartite motif-containing 51): Log2FC 0.624
- COPS3 (COP9 signalosome subunit 3): Log2FC 0.614
- CDK9 (cyclin dependent kinase 9): Log2FC 0.604
- UBE2A (ubiquitin conjugating enzyme E2 A): Log2FC 0.587
- PSMA2 (proteasome 20S subunit alpha 2): Log2FC 0.579
- PSMA4 (proteasome 20S subunit alpha 4): Log2FC 0.578
- G3BP1 (G3BP stress granule assembly factor 1): Log2FC 0.549
- RPS18 (ribosomal protein S18): Log2FC 0.548
- PSMA1 (proteasome 20S subunit alpha 1): Log2FC 0.542
- VPS18 (VPS18 core subunit of CORVET and HOPS complexes): Log2FC 0.529
- POLR2A (RNA polymerase II subunit A): Log2FC 0.528
- PSMG3 (proteasome assembly chaperone 3): Log2FC 0.525
- CPSF1 (cleavage and polyadenylation specific factor 1): Log2FC 0.512
- COPS8 (COP9 signalosome subunit 8): Log2FC 0.512
